Organism: Homo sapiens
Source: Enrichr library RNAseq Automatic GEO Signatures Human
Set type: genes differentially expressed between conditions of a GEO RNA-seq study

Up-regulated or higher (250):
RPS27A, TPM1, PGAM1, PPP1R14B, BASP1, PSMB1, RPS12, CNBP, S100A11, PRKAR1A, PSMB6, GLIPR1, EEF1A1, SUB1, NQO1, NME2, ARL6IP1, RPL11, ACTN4, EEF2, SCARA3, RPL27, RAN, SNU13, LDHB,
ARPP19, MAP1B, KDELR2, CD24, TLN1, ARF1, RPS21, PLS3, FLNA, SURF4, SEC13, SEMA3C, HLA-B, SERPINE1, PFN1, RPS19, FKBP4, NEK7, TAGLN, MYL6, PSMD8, HLA-C, RPL15, YWHAQ, ATP6V0E1,
GNG11, MCAM, EIF4H, TPM2, RPL18, TXN, ARPC4, EIF3I, UQCRQ, CALD1, RPL39, CHCHD2, RPS23, POMP, RPL14, B2M, NONO, WDR1, GALNT1, VDAC1, RPL36, UBA52, TKT, ACTR3, RHOC,
RPS27, COTL1, GDI2, RPS24, RPL24, GPX1, GNG12, FBN1, VIM, MORF4L2, SZRD1, HSPE1, TPM4, LMNA, STRAP, NACA, H2AZ1, PDCD5, FTL, DSTN, RPS3, CAPN2, CDC42, RPL26, CCT5,
BSG, C1QBP, ANXA1, RPS4X, MRPL28, HSP90AB1, ACSL4, STMN1, HSPD1, GHITM, RPL35A, P4HB, ITGB1, MRPL51, S100A6, ATP5PB, SF3B1, CYCS, LDHA, SBDS, TSPO, GSN, GAPDH, CLTA, RPS9,
COL5A1, MTDH, ENO1, CD63, CDKN2A, RPL6, SEPTIN11, RPS15A, EBNA1BP2, RHOA, TPI1, CAPZB, CFL1, PHB1, UQCRH, PTMA, CTNNB1, BTF3, CD59, COL4A1, KRT17, YWHAZ, FSCN1, HMGB1, MYH9,
TGFBI, PTTG1, EID1, TOMM5, THBS1, ANXA2, XRCC5, RPS6, PSMA7, SCRN1, RPL31, RPL34, RPL35, EIF5A, CAV1, TPM3, TAGLN2, TMSB10, MSN, CLIC4, ITGA5, FAU, CMPK1, CTNNA1, FTH1,
RPS10, RPS5, RPL19, CAVIN1, PXDN, ACTB, ETF1, RAI14, RPS14, LGALS1, SNRPB, SNRPD2, MRPL37, VMA21, PLLP, RPL37A, UBB, IL6ST, LRRC59, SNRPE, RPL41P2, TCP1, STOML2, ALCAM, RTRAF,
AXL, PSMA2, CAPZA1, CYC1, TXNDC5, RPL9, PRDX1, TUBA1B, RPS25, ATP5MC2, COL4A2, SERBP1, NUCKS1, HIF1A, ITGAV, TMA7, CALR, RPS15, UQCRC1, RPL8, PPIB, AURKAIP1, ANXA5, ITGA6, HDLBP,
CLIC1, SLC25A5, EEF1G, PPIA, RPS7, STOM, TMSB4X, CSDE1, AGPS, CAP1, RPL29, CSRP1, RPS17, RPL9P8, RPL7, RPL30, FSTL1, RPS26, MIF, NPM1, NPR3, TRMT112, CLTB, ACTG1, MYL12B

Down-regulated or lower (250):
AJM1, SETD1A, SLITRK5, SLF1, ASS1, HTN1, ADNP, CSKMT, ARHGEF26, ANK3, TMEM63A, FANCA, SULT1A1, PRPF38B, TMEM214, C19orf48P, RPS2, SLC29A2, CTC1, RPL10, MED17, ADNP2, PTCH2, RMND5B, AKAP13,
LRRC37A4P, PCSK6, RP11-47I22.4, BRWD1, TRAF4, RPL18A, WDPCP, SYT14, TPT1, NBPF11, PHLPP2, ZCCHC8, GAREM2, NSMF, SIAE, TEX2, RPL23A, DKK1, RPL21, RDH16, TNPO2, RPL13A, AUP1, JAM3, DGCR8,
EZH2, RBM5, FSD2, SACK1A, GJC1, RPL12P16, RPL4, TRMT5, MTATP6P1, AFG3L1P, RPL23, RPS8, HERC2P3, REL, CDT1, RPL5, TMC5, SLC12A3, NOP56, ZNF335, ACTL10, RPL17, RPS3A, USP4, AHSA2P,
GNL3, TENT4A, SCUBE3, PRRG3, SMG1P1, HINT3, KDM6A, MT-ND5, NSRP1, SACK1G, ZBTB45P2, TAS1R3, RPL27A, RANBP1, MPP3, SHISA9, TMEM42, CLUHP3, MZF1, CUL9, BRF1, RPL7A, ABCC2, EIF4A1, MST1,
SPIRE2, ZNF397, RP1-76C18.1, NUTM2HP, ZBED5, CCDC142, CLK4, PAPOLG, GGA3, RAD51D, ZNF740, DDX39B, MTF2, RSRC2, ODF2L, USP8, SNHG33, ARRDC1, HNRNPH3, SCYL3, ABCC5, NEU3, DBP, ZNF333, INO80,
PDCD7, SRGAP1, COX7C, LTO1, MICA, ZNFX1, NR2F2, FNBP4, TTC14, ATXN2, RPL3, CELSR2, HES7, PCNX3, DNASE1, PHF12, RP11-488L18.4, POLR3A, ANGEL1, SHF, NGDN, RP13-1032I1.10, ZNF431, SSBP2, CLK2,
LRCH3, ARID5B, EZH1, LRRC37A, TMEM107, ZNF101, RPL32, TICRR, RBMX, SPPL2B, PHB2, CSAD, POM121, NPIPB3, MT-ND1, ZNF354B, GRAMD4P3, CCDC9B, PUM2, RPS13, ZNF75A, MORN1, CHD1, PPP1R15B, TLE3,
TAF1D, SOX13, CTD-3092A11.1, MYO1G, FOXF2, GPRC5A, RPSA, POM121C, LRIG2, NISCH, EML2, CLK3, ZNF687, PRDM15, CHERP, ACVR2B, ZNF507, C19orf44, FASTKD4, MST1R, RACK1, MAP1LC3B, PIK3CB, KAZALD1, ZIC5,
SETD6, BMS1P1, CCNL1, FAM53C, SRSF5, PPAN, ZNF638, KMT2D, MCMDC2, GABRE, C8orf58, ASPSCR1, NOP53, RPS11, LRRK1, DKC1, ZDHHC23, DNAJB12, RPL13, HERPUD1, STAG3L2, SNHG32, CDC5L, NRDE2, MT-ND6,
BLTP3A, OFD1, ESCO1, AP000347.2, ZMYM2, RPL22L1, SETD4, MT-ND2, RPS20, TTC19, PHAF1, LOC102724594, POLH, SETD1B, RASEF, EP400, EIF4A2, PPRC1, RABGGTB, FBXL22, EDRF1, CHD7, ZBTB25, TTI2, MOV10

Set: Screen Isoginkgetin Blocks Elongation GSE86857 24
Study: GSE86857
